Organism: Homo sapiens
Source: Enrichr library LINCS L1000 Chem Pert
Set type: genes differentially expressed after treatment with a drug or compound
Resource: https://clue.io/

Up-regulated or higher (13):
- AAK1 (AP2 associated kinase 1)
- ACD (ACD shelterin complex subunit and telomerase recruitment factor)
- ADCY1 (adenylate cyclase 1)
- CDC14B (cell division cycle 14B)
- DNTTIP2 (deoxynucleotidyltransferase terminal interacting protein 2)
- EIF4B (eukaryotic translation initiation factor 4B)
- FUBP1 (far upstream element binding protein 1)
- IL16 (interleukin 16)
- MAP4K5 (mitogen-activated protein kinase kinase kinase kinase 5)
- MARS1 (methionyl-tRNA synthetase 1)
- STX1A (syntaxin 1A)
- TM4SF1 (transmembrane 4 L six family member 1)
- XK (X-linked Kx blood group antigen, Kell and VPS13A binding protein)

Down-regulated or lower (5):
CYP2A7, DSCR4, ELK1, ITM2B, KIF18B

Gene list: CPC020 HA1E 6H-cardene-10.0
